Gene set: CDK8 knockdown 96h HA1E
Species: Homo sapiens
Database: Enrichr library L1000 Kinase and GPCR Perturbations
Set type: genes differentially expressed after knockdown, knockout, mutation or overexpression of the named gene
Resource: https://clue.io/

Up-regulated or higher (300):
A4GNT, ABHD8, ABRAXAS2, ACAP2, ACOT11, ADAMTS13, ADAMTSL2, ADCK2, ADM2, AGRP, AHDC1, ANGPT4, AP4M1, ARAP1, ARL2BP, ARPIN, ASMTL-AS1, ATP2A1, ATPAF2, AZGP1P1, B9D1, BBS9, BCL7C, BCO1, BEGAIN,
BTN2A3P, C2CD2, C3orf36, CA5A, CACNA1B, CACNA1F, CACNA1I, CADM4, CALCR, CALY, CCDC177, CCDC33, CCDC85B, CDK13, CDKL5, CEP295, CHRNA6, CIB2, CIITA, CLDN11, CNOT9, CNTLN, COQ8A, CPLANE2, CR1,
CRIP1, CRYAA, CSF2RA, CSN1S1, CSN2, CSTA, CTC1, CTIF, CYP2D6, DEFA6, DENND5B, DGKQ, DHRS12, DNAAF8, DOC2B, DOCK6, DRD2, ECSIT, EFNA2, EFNA4, EPM2A, EPO, ERC1, ETFDH, ETV2,
ETV6, EVX1, F10, FAM120C, FAM174B, FANCC, FANCL, FBXO40, FFAR3, FGF21, FGF6, FHL5, FKBPL, FOXB1, FOXD3, FSCN2, FSCN3, FSHB, FXR1, GALK1, GCG, GH2, GHRHR, GHSR, GJB3,
GK, GM2A, GNAZ, GNG7, GOLGA5, GOLGA8G, GP5, GRIN1, GRK3, GRM4, GRTP1, GUCY2D, H6PD, HCG4, HCG9, HES1, HLA-DRB6, HMGN5, HOXD13, HOXD9, HTR1A, HTR7, IBTK, IKZF4, IL1RN,
INHA, INSRR, INTS14, IRS4, JAK3, JMJD4, KCNE2, KDM3A, KIF26B, KIR2DL1, KIR2DS4, KLF8, KLHL11, KLHL22, KLHL35, KLK13, KPLCE, KRT36, LALBA, LCN1, LDLR, LHB, LILRA1, LIPE, LOC257152,
LOC79999, LOXL3, LUZP2, MAP1A, MAP2K5, MAP3K6, MAPK11, MAPK13, MASP2, MATCAP2, MC3R, MCAM, MED14, MED9, MKRN1, MLH3, MMP27, MR1, MRE11, MTHFR, MTNR1B, MUC6, MVK, MYO15A, MYO7A,
N4BP2L1, NENF, NEU3, NEUROG3, NKX2-5, NMRK2, NR5A1, NTN3, OBSCN, OGFOD3, OMP, OPRD1, OR1F2P, OR3A3, OR7A17, OR7C1, P2RX2, P2RY4, PARP1, PBXIP1, PDE6D, PDIA2, PDZD7, PEG10, PEX11A,
PGS1, PIK3R4, PIK3R5, PKDREJ, PLA2G2E, PLA2G3, PLAAT2, PLD2, PLEKHH3, POMC, PPARA, PPFIA3, PPY2P, PRDM11, PRLH, PRR34, PRX, PSKH1, PSPN, PSTPIP1, PTGER1, PTPN21, PXDN, QTGAL, RAP1GAP,
RARB, RBMXL2, REEP2, RHEB, RHOC, RPL13A, RPL27, RPL3L, RPL41, RPL9, RPS15, RPS18, RPS4X, RTEL1, RXFP3, RYR1, S1PR5, SARDH, SCAPER, SDHB, SERGEF, SERPINB3, SH3BP5, SIRT5, SLC2A11,
SLC2A2, SLC2A4, SLC49A3, SLC7A4, SMARCD2, SMG6, SMPD2, SMUG1, SNTA1, SSTR1, ST20, ST6GALNAC2, STAU1, SYT2, TBC1D22A, TBX19, TCHH, TEX41, THAP3, THNSL2, TLX3, TMCO6, TMEM161A, TMEM53, TMEM94,
TNN, TNXB, TRPM8, TSKS, TTC21B, TTLL5, UGT2A3, ULBP1, UNC45A, USP2, USP27X, VPS13A, VPS37A, VWA7, WDTC1, XCR1, ZBED8, ZMAT5, ZMYND10, ZNF154, ZNF219, ZNF329, ZNF362, ZNF75D, ZNF771

Down-regulated or lower (300):
LOC100129648, PCDHA2, RFTN1, OSBPL10, TROAP, PLK4, DYRK1A, PRPF38B, ST7L, CDC25B, PRDM16, CELF2, SHC3, H3C1, METTL13, PTPN1, FCN2, ZNF84, ERN1, LGALS1, HMGB1, CLSPN, MRPS18C, BAP1, B3GALNT1,
SAGE1, DCAF15, ZNF280B, POLR1F, SMARCD1, ORC2, SPC25, PRY, FAM66D, FRS3, HRH1, WWP2, GTPBP1, SYCP1, BTBD7, BAIAP2L2, DNASE2, NAA80, XIAP, NMBR, GNAO1, SLC9A3, CHRNG, TNPO2, GMEB2,
RECQL5, ZNF286A, TRPC7, RAB3D, NPHP1, CPLX2, B4GALT6, SLC13A4, GNAS, CDCA8, GPR21, EIF4G2, RBBP9, LRRC14, IL11, RNF8, SON, ESR1, PARD6B, CDH8, HNRNPC, CTNNA3, HIVEP3, KLHL18, GRM8,
PPEF2, CAPN10, TBC1D22B, PCDHGB6, LOC100507164, CCN1, ARK2N, GLP2R, MAN2B2, H3C3, USP49, WIPF1, PLEKHA2, HJURP, ZNF614, TIA1, RHO, RAD51, OCA2, DHX30, GBF1, INTS15, NHLH1, GTF2A1, KMT2D,
SCAND2P, CD40LG, TYMS, RBMY2FP, GMEB1, CCND1, PRDM5, GTSE1, SIRAL2, EEF1E1, PRKN, STAP1, MAST2, NFATC2IP, SCIN, NUP160, CPSF1, VIP, ACP2, VPS28, MGAT3, MELTF, ADARB2, ACVR1B, GLB1,
YIPF4, ZSCAN12, GTF3C2, RRAGB, CBLL1, TSC2, CMKLR2, LOC100294145, GPT, ZNF197, GJD2, ZCCHC4, WIZ, KRT83, TOP3A, PTPRJ, OS9, NUSAP1, WDR55, MAPK8IP1, SBF1, FGF18, ATP6V0A2, SETDB1, POU6F1,
P2RX3, ZBTB6, LPAL2, GRIN2B, H2BC3, TRMT1, IL5RA, CBX5, KCNG1, TADA3, CST8, KCNJ9, PKNOX1, TMPO, KBTBD4, OXCT2, PHF24, MAPK4, HMHB1, SUPT20H, OCLM, IL4, SIRPB1, SRSF7, FBXO24,
LGI2, TSPY1, LPA, PPEF1, ADAM20, ZBP1, PRIM2, TRAPPC9, SLC39A9, ONECUT1, SETD2, SRRM1, CNGB3, ACTR3, HGFAC, SAFB2, CCT8, TNK2, KHSRP, HOXA2, GLRA2, WNT5A, PAXBP1, KCNA10, QRICH1,
DSTNP2, GPR75, SMC4, GABRA3, MADD, MSL2, TAAR5, OCM2, FOXN1, B3GAT1, H2BC14, ZNF639, PCBP1, AUNIP, TNP2, TBX6, SYMPK, ZNF613, TASOR, CXCR6, HNRNPUL2, C1orf159, ZNF24, MAPK1IP1L, PLK3,
SLC5A7, SUV39H2, ARMC9, SYN3, PAX5, TANC2, PVT1, USP14, RRP8, KRT85, FLJ11292, RAD54B, POLDIP3, POLR3K, CCNF, LRRC37BP1, EEF1AKMT3, ACTR8, VPS4A, ERC2-IT1, FEV, H4C1, AQP6, HOXA6, DLGAP1,
USH1C, LATS1, EXTL1, SATB2, PMS2P4, EDRF1, F2RL3, SLC9A8, PLAC4, BUB1, H4C6, CCR8, ORAI2, KIF2C, CCNK, GRIN2A, PRICKLE3, GPD2, H2AP, PGP, ZNF335, HCN2, MAGEB3, BTNL2, RBM5,
TMED7, GRM7, SSR3, HNRNPDL, KCND3, RAD54L2, NETO2, ANKRD28, AGRN, SKIL, RASSF8, CDC25A, OR51E2, ILF3, OTUD7B, MCM3AP, EIF5, DPYSL4, FOXM1, TAF5, DDX41, CHRD, QPCTL, FNBP4, SPACA1
